Set: GRN deficiency (mutation) human GSE13162 sample 1721
Species: Homo sapiens
Database: Enrichr library Gene Perturbations from GEO
Study: GSE13162
Set type: genes differentially expressed after knockdown, knockout, mutation or overexpression of the named gene
Resource: http://www.ncbi.nlm.nih.gov/geo/

Up-regulated or higher (269):
MT2A, STK10, IFRD1, NEDD9, MT3, DDX39A, RRAD, MT1M, CDKN1A, AHDC1, MNT, PANX1, KCNJ16, KLF10, S100A11, BEGAIN, ALOX5AP, TIE1, CDA, PLGLA, IL4R, PFKP, MICALL2, PODNL1, HDAC5,
MCUR1, PAPSS2, S100A4, LYPD1, SH3GL1, FAM222B, NUAK1, KDM6B, MT1H, SLC30A1, FHOD1, FBXW12, C1QB, MT1X, FOS, GIMAP4, WNK1, CSNK1G2, SIK1, MAFG, ZNF721, NR4A1, CDIP1, FCGBP, CD34,
BACH2, PLGLB1, DGKG, RAB13, NPTXR, SLC7A9, ATP1B3, PLXNA1, ZBTB16, JOSD1, PTMAP5, PTMA, PRRC2C, MT1F, TRIB1, TAGLN, SLC7A5, NRXN2, MC1R, NEK7, CEBPZ, ZRSR2P1, TIMP1, LOC100510525, JUNB,
KCNK12, SKI, PLEKHO1, AKIRIN1, IER2, ZNF804A, FTSJ3, GPX3, NOP2, CHGB, HSD11B1, INHBE, SPECC1L, ELF1, SPRY2, ERBIN, SRGAP2, ABLIM1, EPHX1, MIR9-1HG, FMNL1, SPP1, GPNMB, BIN1, ZNF160,
ACKR1, MTHFD2, MKNK2, TOMM40, FOXO4, MAP2K3, SMTN, SLC38A1, EGR3, NR4A2, EGR2, HAUS2, FOSB, SNAI2, MSANTD2, UNC13A, NHLH2, MYOT, IFITM2, KCNA1, HOMER1, DUSP5, WFDC1, EGR4, RGCC,
DKFZP586I1420, PECAM1, FAM131A, MAFF, PLXNA2, GTF2H2B, RND2, SPATA2L, PUM3, ATP8B1, RPS4Y1, TAC1, ADM, DUSP14, AOPEP, NFIC, SETD6, LRFN4, LMNA, DDX3Y, CORO1A, PRR16, MT1E, H1-2, SEPTIN9,
DKFZP564C152, TSC22D1, GMEB2, KPNA2, IRF1, CD163, ARID5B, SSTR2, VGF, CEL, HNRNPAB, SLC36A1, RSRC1, NUPR1, IFI44L, HERC4, FNDC3B, RASL10A, NKX2-2, DUSP4, TSPAN5, USP2, OAS3, GTF2H2C, ACTN1,
KCNK1, HOOK1, ETV5, STON1, BDNF, HSPB7, HERC2P3, CD14, CTNNAL1, NEAT1, PIP5K1C, SRGN, FHL5, ADIPOR2, SH2B2, ODC1, ISG15, TGFA, NTS, EMP3, IFITM3, CCNT1, LGALS3, CLN8, SERTAD2,
MORC2, NFAT5, RBBP8, SYNGR4, ERC2-IT1, FZD7, GIMAP6, VSIG4, NPIPB5, TMEM158, SLCO4A1, ZNF365, GZMM, ANXA11, LRRC32, KLF2, ASPHD1, PTX3, ANGPT2, EGR1, TOP1, MT1HL1, RNF24, RASA4, EIF2AK3,
LHX1, EN2, GTPBP8, AKR1C3, SLC3A2, ALG12, GADD45G, ANKRD36B, IGFBP3, MEX3C, SMC5, ZNF185, SLC27A3, GP6, DUSP1, NPTX2, JARID2, GALNT7, MIR22HG, SASH1, CDK2AP2, SHMT2, BDKRB2, CBARP, IER5,
DNAJB5, MRAS, CIAO2B, NAB2, CCN2, LOC100505584, GCH1, UCN, GAS2L1, LOC202181, KLF13, GSTT1, ITPKC, NSUN6, AGO3, NR4A3, TRBC1, MCTP1, CBFA2T3

Down-regulated or lower (330):
ARMCX5, KCNAB1, FGF1, ZKSCAN7, ZNF510, SIDT1, XK, FA2H, ENPP2, SLC24A2, HTRA2, ZBTB18, HLF, PGAM2, GLOD4, POLI, ASTN2, COL21A1, TUBB4A, HSPA6, GASK1B, AMPH, LIPG, TMEM14A, CTSO,
RFPL1S, GMFB, HPCAL4, DAAM2, FGF12, GNAL, PLPPR4, LRRC49, NMRK1, CYP2E1, BBOX1, HSPA4L, CAMK4, EXOC5, NUDT21, SLC24A3, CCK, SLC6A15, ADSS2, DLG2, ALDOC, KATNB1, REEP1, SERPINI1, ZNF711,
LPXN, PDZRN3, PSMG1, DUSP10, VIPR1, LANCL1, KYAT3, SPOCK3, PTPRR, ABHD17B, B3GALNT1, MED6, GOLGA8B, ZFAND1, SCUBE2, MYO5C, YWHAH, LOC441204, SKIC3, AQP4, LRRC37A4P, CRYZL1, GREM1, GLRX, U2SURP,
SCN3B, GPHRB, CYP46A1, CCDC28A, TTC33, HBB, RNF43, SMG1P2, GTF2I, NMD3, TRIM23, PCYOX1, GNG3, CRYZ, NIPSNAP1, PPM1E, CALB2, PTPRK, RNF19B, EPCAM, TRAPPC2L, RIMS1, SGPP1, DLEU2, COCH,
TBL1XR1, PLP1, COL4A5, PSAT1, DGCR5, NEFL, AHNAK2, PAAF1, ZP3, GABRG2, SHISAL1, GLRA2, GNG13, LRP1B, CNN3, TP53TG3B, PALS1, KPNA5, CALM3, NIT2, ADI1, ETNPPL, PVALB, ZDHHC8BP, STUM,
PHTF1, GAMT, PRMT3, TPK1, GNA13, PDZK1, COG5, GALNT12, APEH, SLC6A1, COX15, SH3GLB2, AK5, LETMD1, ESRRG, GAD1, ARAP3, ENC1, PFKM, MINDY3, ATP1A3, NME5, F3, KIT, GPRASP3,
DCP2, RMDN1, PREPL, TNNI3K, POMZP3, NTAQ1, ENOSF1, ACOT2, FAM86B1, POLE3, CNR1, PIGZ, OMG, MINAR1, SORCS3, HEBP1, NUDT6, TMEM230, CHAD, ZBTB10, KCNIP1, SNCA, CEP76, GCA, HOPX,
FLRT2, ZP2, SLC20A1, CDC50A, PNMA8A, PCYOX1L, ARMC1, KRT31, IL11RA, BRSK2, ADA2, PRUNE2, TRIM46, RPA2, GABRB3, FAAH, CTNNA2, FAH, NTSR2, ITGB3BP, ADAM23, SRR, PSPH, SRD5A1, RIC3,
GDAP1, YEATS4, PTPRM, XIST, CNTN1, RET, PEX2, EPHA7, GRIK1, ITPR1, EPB41L3, RCOR3, EIF4B, JMJD7-PLA2G4B, ANKMY2, CDK5RAP3, DIPK1A, MAPK1, PIK3R3, TOGARAM1, MOG, AMT, CUX2, DDX42, LAPTM4B,
P2RX4, GRIN2A, PDE2A, RNF170, DOK5, ANK2, ATP8A1, SNTG1, SCGN, CKMT1A, ZNF226, SLC26A2, GPR22, TPPP3, FBXL2, CDK5, AMY2B, CRYL1, LRPPRC, PBLD, FGF13, ANXA6, ZBTB6, TMEM242, GINS1,
CCNG2, RTCA, GALC, ACTR1B, LOC642846, MTX2, PSPC1, DFFB, PRKAB2, LYRM9, TPD52, PCP4, SLC30A9, PGM3, LPL, RRN3P2, TMED3, MAD2L1, NUP37, MFSD2B, SLC1A6, PEX7, RHBDL1, GRID2, CITED2,
ANKRD6, DDA1, ADH5, CHMP3, CALB1, LYRM2, NXPE3, NEFM, SLC25A46, TRANK1, KLHL12, NBEA, RPS11, DAB2, ITFG1, EFEMP1, POLR1HASP, RMND1, RIT2, PRKCD, ZDHHC4, BTBD8, ADAM10, H2AJ, HSD17B6,
CA8, SKIC8, MFSD6, DDX25, OTUD3, BBS7, SORD, LIAS, PRMT8, RWDD2A, CIRBP, ZNF239, ASTN1, PLK2, KCNJ10, WDR33, GDF10, ANOS1, RYR1, MAOB, PPP1R17, PCDH8, RGS17, COL9A3, NEFH,
HTR5A, ANKRD34C, NDN, ARHGDIG, SPON1
